CPC005 HA1E 24H-cercosporin-10.0
Homo sapiens, Enrichr library LINCS L1000 Chem Pert

Set type: genes differentially expressed after treatment with a drug or compound
Resource: https://clue.io/

Up-regulated or higher (106):
ADAMTS7, AFF1, ALG8, ANKRD17, ANP32A, APOE, AQP1, ARHGAP28, ASB4, ASRGL1, ATP5F1D, ATRX, B4GALNT1, BCL10, BMP5, BTF3P11, CALU, CAPG, CASP1, CCDC51, CCL25, CCND2, CD93, CDC40, CDH3,
CMAS, CNTN1, CNTNAP2, COPS7A, CTSB, CYP2E1, DDB1, DIPK2B, DNASE1L2, DPYSL3, DR1, DTNB, DYNC1LI2, ENDOU, EPHX2, FAH, FAXDC2, FPGS, GNA15, GYS1, HACD3, HADH, HGF, HIGD1B, HIGD2A,
HNF4G, HSPA13, HSPG2, HUNK, HUS1, IGHM, INPP5B, IRS4, ITCH, ITGA7, KCNA5, KCND3, KCNK7, KLHL26, KRT5, LDB3, LILRB3, LLPH, LOC145678, MAPRE3, MOG, MVB12B, NPDC1, NR0B1, NR0B2,
NUDT21, OGT, P2RY13, PGGT1B, POU4F2, PRPF18, PSMB5, PTMA, RAD50, RAD51C, SIGLEC8, SMC1A, SMYD3, SPICE1, SYK, SYNRG, TAF1A, TAPBPL, TBC1D1, TG, UCP3, WASHC3, WASHC4, WFDC8, ZBTB24,
ZNF821, ZNF83, ZSCAN5A, ZSWIM1, ZWILCH, ZWINT

Down-regulated or lower (167):
ABCF3, ABCG1, ABHD3, ABLIM1, ACACB, ACAT1, ACVR1, ADA, ADAMTS2, ADCK2, ADCY2, ADGRB3, ADGRF5, ADSS2, AICDA, AIMP2, AJAP1, AKAP1, ANXA11, AP3D1, API5, APIP, APPBP2, ARF1, ARHGAP25,
ARHGAP32, ARHGAP33, ASS1, ATF4, ATP2A3, ATP5PD, ATP6V1D, ATP8A1, ATP9A, ATXN7L1, B9D2, BABAM2, BBIP1, BBS4, BCAT1, BIRC2, BLNK, BLOC1S1, BRD4, BTC, C11orf71, C14orf93, CACNB1, CALD1, CALM1,
CARD10, CCDC28B, CCDC59, CCL18, CCL5, CCT3, CCT7, CD63, CHL1, CHN2, CLEC7A, CNOT7, CNTLN, COCH, COG7, COIL, COLGALT2, COPB2, COQ8A, COX5A, CREBBP, CREM, CSGALNACT2, CTAG2, CTDSP1,
CTR9, CUL4A, CUL4B, CXCR3, DAP, DCHS1, DCK, DDX3X, DECR1, DENR, DHRS7B, DKK3, DLG4, DNAH3, DRAM1, EGFR, EIF3M, EIF5A, ELAVL4, ELOC, ELP5, EMC8, EMC9, EPB41L1, EPOR,
ESS2, ETV5, EXOSC2, EYA2, FDFT1, FEV, FGA, FLAD1, FOXJ1, FOXO4, FTSJ1, FUBP1, FZD1, GALE, GBE1, GCAT, GCNT3, GHITM, GPR18, GRM1, GRN, GTF2E2, H2BC8, HBB, HCN2,
HESX1, HROB, KIFBP, KPLCE, LYRM1, MAPKAPK2, MFNG, MSH6, MUC1, NFATC4, NGRN, NKAPD1, NTRK2, NUP133, NUS1P3, PHKG2, POLR1HASP, POP4, PPAT, PPP1R17, PSMD9, RAB4A, RECK, RPN1, RRN3,
SCAND1, SCP2, SLC75A1, TP53BP1, TRIM2, TSPAN3, UBE2J1, ZDHHC6, ZNF839, ZNF93, ZNHIT1, ZPBP, ZRSR2, ZSCAN12, ZSCAN16, ZYX, ZZEF1
